Gene set: ZGPAT
Species: Homo sapiens
Database: Enrichr library LINCS L1000 CRISPR KO Consensus Sigs
Set type: genes differentially expressed after knockdown, knockout, mutation or overexpression of the named gene
Resource: https://maayanlab.cloud/sigcom-lincs/#/Download

Up-regulated or higher (248):
IL32, RUVBL1, RHOA, RHCG, ODC1, PRMT1, PAFAH1B3, KIF20A, SRSF7, TFF1, HMGB2, NUSAP1, CD99, NFE2L3, SRSF1, CLIP3, CD48, SFTPB, KRT13, LY6D, LGALS2, UQCRC2, HNRNPA3, AMD1, P3H2,
POLG2, SPARC, PFKL, CCT4, TFF3, GBP1, ANP32E, KDM5D, ID3, FABP7, IMPA2, PER3, CDCA3, ACTG2, SET, CALCA, PI3, S100A7, EDNRB, CCNA2, SAE1, PSIP1, PLA2G2A, TSPAN8, EIF1AY,
KIF1B, SLURP1, CDC20, SLC27A2, UGT2B17, PRC1, RBM38, GOLM1, PLAC8, CDCA4, FOCAD, GLO1, SERPINB4, SLC47A1, CHEK2, CDC42EP4, PSRC1, ATP2A2, RGS5, RBMX, HMGB3, MCM5, LIMA1, MDFIC, IFRD2,
KLF4, MCM3, HDAC3, USP9Y, CXCL10, ZG16, AURKB, SPINK5, CAPNS1, SYNGR3, RIOX2, SLC16A1, BIRC5, FGFR1, XPO7, PTK2, RANBP1, TMPRSS11E, MAP2K6, PSMC3, MALL, PGAM1, CSE1L, TYRO3, KRT6B,
CTSC, LASP1, CAVIN2, NHERF1, SPRR2B, TRMT5, UNC13B, GSTT1, STAP2, ASF1B, FMO2, GSTA4, IMPDH2, ENO1, FBL, GZMB, SPARCL1, KRT1, CASP1, TMEM176A, SPRR1B, FANCL, ASPM, RALB, IRF8,
FOXF1, CRLF1, PAK1, PLN, ADAMDEC1, PCNA, UBE2S, PIP4K2B, CA2, ALDH1A1, VCP, HSPA8, P2RY14, PITX1, AKR7A3, KRT6A, PGD, TYMS, CYC1, APOLD1, DUOX2, SEMA4D, DHRS11, ZNF106, ENPP2,
ACOT7, ZNF589, KRT16, DMD, LTA4H, SORD, FXYD1, TDP1, CXCL12, SERPINB9, LMNB2, SELENOP, EPHB2, MTA1, SERPINB3, TNNC1, ANOS1, GRAMD4, PLS3, GPI, SNRPB, OLFM1, ANXA6, PDGFD, DLGAP5,
CDK2, UBE2G2, CXCL9, GZMA, DNAJA3, GATM, SFRP1, STON1, C1QA, EPB41L3, CDK18, ME2, TOP2A, SNX5, LMNB1, SUMO3, ACTC1, SPATS2L, ERAP2, NCAPD3, JCHAIN, AKR1B10, MSH2, PCLAF, GMDS,
TFDP1, HACD1, SNRNP25, GAPDH, KLK12, ADCY3, ACAT2, DDOST, ICMT, COMMD10, CLTB, FGFR3, MYL6B, RPS4Y1, DHFR, CLCA1, PCGF2, LIG1, MCM2, DES, TTN, HLA-DPB1, HOPX, MYBL2, CEP55,
HLA-DPA1, ARHGAP19, SFTPA2, SLC17A9, ATP8A1, SKP2, AKR7A2, ADAM28, CLCA4, FGL2, ATP5F1B, PTTG1, TIMELESS, SPRR1A, SIAH2, SRP72, CCNF, CIT, PLXNA2, NT5DC2, REEP5, TPX2, MMP12

Down-regulated or lower (248):
ACSL1, ADIPOQ, ADIRF, AGAP1, AKR1C2, ALB, ALCAM, ALOX5, ALOX5AP, AMIGO2, ANKRD11, ANPEP, ANXA1, APOD, AREG, ARHGAP29, ARHGEF2, ASAP2, ASS1, ATP2B1, AZGP1, BBX, BCL2A1, BIK, BPI,
BRD2, BTG1, C5AR1, CA12, CAMK2N1, CASP2, CCL20, CD52, CDC42SE1, CDCP1, CDKN1A, CEACAM8, CEMIP, CFB, CHI3L1, CHIC2, CLC, CLGN, CNIH4, COBL, COCH, COMP, CRISP3, CSRP2, CSTA,
CTBS, CTSD, CXCL1, CXCL8, CYB5R2, CYBA, CYBB, CYP1B1, CYP4B1, DDIT3, DEFA4, DEFB1, DEGS1, DEPTOR, DNAJC12, DNMT3A, E2F3, EIF5A, ELANE, ELF3, ELF4, ENC1, EPCAM, F5, FABP4,
FOXD1, FPR1, FTH1, G0S2, GABRP, GADD45A, GDF15, GLOD4, GOLGA8A, GPNMB, GPR137B, GPRC5A, GRB7, GSK3B, GUCY1A1, GULP1, HDAC9, HMOX1, HSPA1A, HTRA1, IER5, IFI6, IFIT1, IFRD1, IL1B,
IL1R1, INHBA, INPP4B, INTS6, IPO13, IRS2, ISG15, ITGAM, JMJD6, JUNB, KDM6B, KLF10, KLF11, KLHL24, KRT19, KRT23, KRT7, KYNU, LAMB1, LARP6, LCN2, LIMS1, LTF, LYPD1, MAP1LC3B,
MAP9, MDK, MFAP3L, MGLL, MICAL2, MMD, MMP19, MMP7, MMP8, MNT, MRPS16, MS4A3, MT1F, MT1X, MUC16, MX1, NFAT5, NNMT, NOTCH1, NPAS2, NT5E, NVL, PARP8, PCOLCE2, PDGFC,
PDP1, PDZD8, PECR, PEG10, PENK, PERP, PF4, PHACTR1, PHLDA1, PIK3CA, PIP, PLAAT3, PLEKHM1, PLK2, PLPPR4, PPBP, PPP1R15A, PRG2, PRKAR2B, PROM1, PTK2B, PTP4A1, PTX3, RAB21, RALA,
RBP4, RGS16, RGS4, RND3, ROBO1, RPS27L, RRAGC, RRAGD, RTN3, RYBP, S100A11, S100A8, S100P, SAT1, SCG5, SCGB1D2, SCGB2A1, SCGB2A2, SCUBE2, SEMA5A, SERPINA5, SERPINB2, SGCE, SLC1A1, SLC25A14,
SLC2A6, SLC30A1, SLC38A1, SLCO3A1, SLPI, SMURF2, SNAI2, SP100, SPINK1, SPOCK1, SPON2, STC2, STK26, TAGLN3, TATDN2, TBC1D15, TCN1, TDO2, TFPI2, THBS1, THBS2, TIMM22, TIMP1, TIMP4, TM4SF4,
TNFAIP3, TNFAIP6, TNFRSF10B, TOB1, TOX3, TPP2, TRPS1, TSPYL5, UCP2, VAV3, VCAN, VNN1, VTCN1, WASL, YPEL5, ZBTB10, ZBTB16, ZCCHC2, ZFP36L1, ZNF329, ZNF423, ZNF91, ZSWIM8
